Organism: Rattus norvegicus
Source: PTMsigDB
Category: sites that change under a treatment, curated by PhosphoSitePlus

Proteins with sites that go up (5):
- App (amyloid beta precursor protein): T743 up; PMID 12665528, 12917434
- Creb1 (cAMP responsive element binding protein 1): S133 up; PMID 9528766, 9687510
- Mapk1 (mitogen activated protein kinase 1): T183 up; Y185 up; PMID 14741046, 10438538
- Mapk3 (mitogen activated protein kinase 3): T203 up; Y205 up; PMID 14741046, 10438538
- Mapk8 (mitogen-activated protein kinase 8): T183 up; Y185 up; PMID 11983683, 9528766

Signature: UV
